Belumosudil (mesylate)_NCI-H460
Homo sapiens, Harmonizome dataset Tahoe Therapeutics Tahoe 100M Perturbation Atlas

Belumosudil (mesylate) perturbation in NCI-H460 cell line (Tahoe Therapeutics)

Set type: drug perturbation
Association: gene-drug perturbation associations by differential expression of gene following drug perturbation
Measurement: gene expression by RNA-seq

Increased expression (100):
NAMPT, GRAMD1B, MYOF, TXNRD1, HSP90AA1, HSPD1, CXCL8, HSP90AB1, CYP1B1, GAPDH, GBE1, BASP1, ESYT2, ELL2, CENPF, EZR, NUCKS1, MT2A, EFNA5, TOP2A, PSD3, SLC2A3, NPM1, FLNB, GPRC5A,
PRRC2C, DGKD, EIF4A1, TRIO, PM20D1, RGS2, MKI67, ABL2, PTGR1, GPAT3, FAM13A, TNFAIP3, YBX3, RNF19A, MT1X, SLF1, PRDX1, INHBA, CHD1, NQO1, KYNU, ANXA1, ZNF292, AHNAK, PPP1R3C,
BZW1, DDIT4, TPM3, SLC2A13, MXI1, ERO1A, CXCL1, ACTR2, PDGFA, CACNA2D3, TM4SF1, ATP1B3, NAP1L1, PABPC1, ANKRD28, CARD16, SPTBN1, P4HA1, PTPN14, CCDC88A, PPFIBP1, RPL4, TAF1D, SGO2, RNF145,
NCOA7, LAMC1, RAI1, IQGAP1, EEF2, RNF24, XPO1, PDIA4, MATR3, CHD1L, TFPI2, HELZ, PTPRJ, LUC7L3, KTN1, PJA2, RPS4X, ERRFI1, PYGL, DISP1, AP3B1, BRWD3, RPL17-C18orf32, NFKB1, MALT1

Decreased expression (100):
- CDH13 (cadherin 13)
- TPT1 (tumor protein, translationally-controlled 1)
- RPL37A (ribosomal protein L37a)
- FN1 (fibronectin 1)
- RPS12 (ribosomal protein S12)
- RPL31 (ribosomal protein L31)
- DST (dystonin)
- WARS1 (tryptophanyl-tRNA synthetase 1)
- COL5A2 (collagen type V alpha 2 chain)
- VCL (vinculin)
- CD55 (CD55 molecule (Cromer blood group))
- NALF1 (NALCN channel auxiliary factor 1)
- HSPA5 (heat shock protein family A (Hsp70) member 5)
- RPS23 (ribosomal protein S23)
- VIM (vimentin)
- RPL9 (ribosomal protein L9)
- RPS29 (ribosomal protein S29)
- RPS3 (ribosomal protein S3)
- HLA-B (major histocompatibility complex, class I, B)
- PLCB1 (phospholipase C beta 1)
- RPS27A (ribosomal protein S27a)
- RPL35A (ribosomal protein L35a)
- RPS6 (ribosomal protein S6)
- MCL1 (MCL1 apoptosis regulator, BCL2 family member)
- IGFBP3 (insulin like growth factor binding protein 3)
- ZC3HAV1 (zinc finger CCCH-type containing, antiviral 1)
- RPS27 (ribosomal protein S27)
- PDE3A (phosphodiesterase 3A)
- RPS13 (ribosomal protein S13)
- RPL38 (ribosomal protein L38)
- RPL26 (ribosomal protein L26)
- RPS25 (ribosomal protein S25)
- RPL36A (ribosomal protein L36a)
- RPS19 (ribosomal protein S19)
- ADGRD1 (adhesion G protein-coupled receptor D1)
- RPS8 (ribosomal protein S8)
- RPS17 (ribosomal protein S17)
- PLEKHA5 (pleckstrin homology domain containing A5)
- HLA-A (major histocompatibility complex, class I, A)
- P4HB (prolyl 4-hydroxylase subunit beta)
- MDM2 (MDM2 proto-oncogene)
- RPLP2 (ribosomal protein lateral stalk subunit P2)
- RBMS3 (RNA binding motif single stranded interacting protein 3)
- DCBLD2 (discoidin, CUB and LCCL domain containing 2)
- THSD4 (thrombospondin type 1 domain containing 4)
- INTS6 (integrator complex subunit 6)
- NIBAN1 (niban apoptosis regulator 1)
- SEMA3A (semaphorin 3A)
- RPL11 (ribosomal protein L11)
- RPS10 (ribosomal protein S10)
- MAP4K4 (mitogen-activated protein kinase kinase kinase kinase 4)
- PDLIM5 (PDZ and LIM domain 5)
- RPL37 (ribosomal protein L37)
- HSP90B1 (heat shock protein 90 beta family member 1)
- SMYD3 (SET and MYND domain containing 3)
- HERC4 (HECT and RLD domain containing E3 ubiquitin protein ligase 4)
- GFPT1 (glutamine--fructose-6-phosphate transaminase 1)
- RTN1 (reticulon 1)
- SAMD4A (sterile alpha motif domain containing 4A)
- DHRSX (dehydrogenase/reductase X-linked)
- RPS11 (ribosomal protein S11)
- AEBP2 (AE binding protein 2)
- TTC28 (tetratricopeptide repeat domain 28)
- RPS14 (ribosomal protein S14)
- RPS24 (ribosomal protein S24)
- IARS1 (isoleucyl-tRNA synthetase 1)
- GDA (guanine deaminase)
- RPLP1 (ribosomal protein lateral stalk subunit P1)
- BCAS3 (BCAS3 microtubule associated cell migration factor)
- RPS6KC1 (ribosomal protein S6 kinase C1)
- MYPN (myopalladin)
- CLIP1 (CAP-Gly domain containing linker protein 1)
- STEAP1B (STEAP family member 1B)
- ENO2 (enolase 2)
- NTN4 (netrin 4)
- MAML3 (mastermind like transcriptional coactivator 3)
- COL4A6 (collagen type IV alpha 6 chain)
- RPL7A (ribosomal protein L7a)
- RPL36 (ribosomal protein L36)
- RABGEF1 (RAB guanine nucleotide exchange factor 1)
- N4BP2L2 (NEDD4 binding protein 2 like 2)
- CREB5 (cAMP responsive element binding protein 5)
- FNDC3A (fibronectin type III domain containing 3A)
- CTNND2 (catenin delta 2)
- ADAMTS6 (ADAM metallopeptidase with thrombospondin type 1 motif 6)
- EXT1 (exostosin glycosyltransferase 1)
- RAD51B (RAD51 paralog B)
- SRGAP1 (SLIT-ROBO Rho GTPase activating protein 1)
- HERPUD1 (homocysteine inducible ER protein with ubiquitin like domain 1)
- TPM4 (tropomyosin 4)
- PPIB (peptidylprolyl isomerase B)
- TFPI (tissue factor pathway inhibitor)
- OASL (2'-5'-oligoadenylate synthetase like)
- GRB10 (growth factor receptor bound protein 10)
- GNB1 (G protein subunit beta 1)
- PCNX4 (pecanex 4)
- SFTPA2 (surfactant protein A2)
- CUX1 (cut like homeobox 1)
- PAPPA2 (pappalysin 2)
- NR3C1 (nuclear receptor subfamily 3 group C member 1)
